# TNFAIP2

Organism: Homo sapiens
Source: CM4AI KOLF21J CRISPRi Gene Perturbation Atlas, Harmonizome

Up-regulated genes (208):
EIF5A2, PGA3, THAP8, EIF4E, CTBS, KCNU1, TMPRSS11F, NLRP10, MRPL38, OR52E5, SYNC, GUCY2F, SLC38A10, SCG2, ATAD3A, RHOT2, RHOXF2B, AMDHD1, POLR3F, TOMM20L, FAIM2, ABCC11, CREG2, DDC, RPS12,
CHMP1B, RIN1, PPIL2, SPESP1, C6orf58, TDRD10, GLRX, GSTT2B, PNLDC1, OR1B1, SIRPG, CYS1, GBP3, PXDC1, RPLP0, TTC9C, AWAT1, METTL13, ADIRF, GSC, TEX53, GSTT4, MYPN, AGAP2, CRIP1,
MGST1, ANXA10, CAPN11, GHRH, CCDC34, FKBP6, UBE2QL1, SLC27A6, TPPP3, RPS14, NPFFR1, EFHB, CCNI2, BARX1, FOXN4, KIF12, DSPP, CDH5, LVRN, DPRX, OSTN, IL23A, PDZD9, HMGCLL1, GPRC5D,
PRICKLE4, PRSS54, CYB561, ABCC9, MAGEB2, GRAP, RPLP1, STOML2, MUSK, SH3TC2, SPMAP2L, ZSCAN5B, CCN5, CYP2B6, ADAM29, PCDHB11, NLRP14, CHRNE, PRKAR2B, VWA3A, PGAM2, FAM24B, HNF1A, RMI2, SAMD5,
SMIM38, SHC4, CYP2C19, KLF2, RPS15, DNAH10, SPDEF, CMTM1, GOLGA8M, RASSF6, SLC6A7, HEPHL1, MTG1, TNFRSF6B, NSMCE4A, LRRC24, UNC45B, DNAI7, GOLGA6D, RTCB, LYLDT1, MORN5, MYO16, CLEC4E, LTF,
ALAS2, ZNF816, AIRE, CYP26A1, SPATA31A6, PFDN2, FHL1, TAMALIN, ATOH8, USO1, ICAM4, OC90, CHRNG, MYL3, PAPOLA, OOSP4A, ST18, SYNPO2, RPS10, GREP1, RPS2, NEUROD1, LIPK, KLF5, ASCL3,
WFDC11, OR11G2, NFKB2, APOL2, MEST, ACVR1B, TMEM132E, ZNF467, GJB4, ADK, MYLK2, COX8C, HS6ST2, CA5A, SPINK9, NRGN, AQP8, EQTN, TMPPE, CATSPERZ, NIPSNAP3A, TLR8, RNASE9, C3AR1, LYG2,
BTNL2, GATA6, GPR151, CD24, PRRT4, MRPL36, FAM110D, R3HDML, MUC13, C3orf22, PRB2, ENOSF1, SLC38A8, VSTM1, RPS25, OSGIN1, PPM1M, TPPP, CRYGB, HLA-DOB, FER1L6, LITAFD, TRPV6, ZC3H11B, IFI35,
TMPRSS4, ZNF585A, LRRC74A, SAPCD1, FAM217B, EXOC3L2, FOXA1, GMFG
